Gene set: influenza A_mouse_lymph node, 10 days post-infection_GSE57453_microbe:339
Species: Mus musculus
Database: Enrichr library Microbe Perturbations from GEO
Study: GSE57453
Set type: genes differentially expressed after infection
Resource: http://www.ncbi.nlm.nih.gov/geo/

Up-regulated or higher (387):
Arln, Atp5mj, Hpf1, Pclaf, Sp140l1, A530040E14Rik, Actg1, Actr3, Adgre1, Aicda, Akr1a1, Aldoa, Anapc13, Anxa2, Apobec1, Apobec3, Apoe, Arl5a, Arpc3, Arpc5l, Asf1a, Asnsd1, Atp5f1c, Atp5f1e, Atp5if1,
Atp5mc2, Atp6v1f, Bank1, Baz1a, BC028528, Bcl11a, Bcl2a1a, Bcl2a1d, Bcl6, Birc5, Blnk, Blzf1, Bmp2k, Brcc3, Btk, Sp140l2, C3ar1, Capg, Casp1, Casp4, Cbx5, Ccdc50, Ccl5, Ccna2, Ccnb2,
Ccni, Ccnk, Cct2, Cd180, Cd19, Cd22, Cd24a, Cd37, Cd38, Cd47, Cd53, Cd72, Cd74, Cd79a, Cd79b, Cd81, Cenpe, Cfdp1, Cfl1, Cks1b, Cks2, Cltc, Cops5, Cops6, Cox17,
Cox6b1, Cpsf2, Cr2, Crip1, Csnk2b, Ctsh, Ctss, Cxcr4, Cybb, Cyrib, Dad1, Dap, Dazap2, Dbi, Ddx1, Dld, Dock10, Dynlt1a, Dynlt3, Eaf2, Ebf1, Eef1b2, Eif2s1, Eif2s3x, Eif3f,
Eif3k, Eif3m, Ell2, Emg1, Eml4, Enpp1, Ero1b, Ezh2, Fabp7, Fam111a, Fcer2a, Fcf1, Fchsd2, Fcmr, Fcrl1, Fcrla, Fkbp2, Fn1, Gabarap, Gapdh, Gdi2, Glrx, Gm10481, Gm12070, H3f5,
Ubb-ps, Supt4b, Gm3579, Gm5177, Gm5523, Rpl32l, Gm6682, Gng10, Gpr171, Gpx1, Grn, Gzma, H1f5, H2-Aa, H2-Ab1, H2-DMa, H2-DMb2, H2-Eb1, H2-Oa, H2-Ob, H2ac7, H2az1, H2bc11, H2bc13, H2bc7,
H3f3b, Hat1, Hdac9, Hdlbp, H2ac22, H2ac23, HIST1H2AP, Hmgb2, Hmgn2, Hmgn3, Hmgn5, Hnrnpc, Hprt1, Hsbp1, Hsp90b1, Idh3g, Ifi30, Ifitm3, Igh-VX24, Igha, Ighm, Ighv1-26, Ighv1-72, Ighv14-2, Igk-V1,
Igk-V28, Igkc, Igkj1, Igkv1-117, Igkv1-135, Igkv10-96, Igkv4-59, Igkv4-68, Igkv4-80, Igkv6-15, Igkv6-23, Ikzf3, Itga4, Itgam, Itgb1, Jchain, Klhl24, Kmo, Kpna2, Lamp2, Laptm4a, Lgals1, Lman1, Lmnb1, Lmo2,
LOC433053, Lsm6, Ly6e, Ly6a, Ly86, Lyn, Lyz1, Lyz2, Marcks, Mbd2, Mcm6, Mcpt4, Mdh1, Mef2c, Micos10, Mif, Mir682, Mix23, Mki67, Mmadhc, Mrpl42, Mrps18c, Mrps21, Mrps33, Ms4a1,
Mtf2, Mtpn, Mtrex, Mybl1, Myl4, Myo1e, Mzb1, Naa50, Ndufb7, Ndufc2, Nedd8, Nop10, Nop58, Nudt21, Nuggc, Paics, Pax5, Pcbp2, Pcmtd1, Pcna, Pdia6, Pf4, Pfdn4, Pfdn5, Pgk1,
Phf5a, Phip, Pik3ap1, Plac8, Plbd1, Plcg2, Plek, Plekho1, Plk1, Plxdc2, Pnp2, Pold4, Polh, Polr1d, Polr2g, Pomp, Pou2af1, Ppp1r2, Prdx1, Prr11, Prr13, Psma1, Psma2, Psma3, Psma6,
Psma7, Psmb4, Psmb6, Psmb7, Psmc1, Psmc3, Psmc5, Psmd10, Psmd6, RAB1, Rab30, Rack1, Ranbp1, Rasgrp3, Rbm3, Rel, Retnla, Rexo2, Rfc1, Rfc2, Rgs13, Rnase6, Rnf130, Rnf7, Rpa3,
Rpl10, Rpl11, Rpl13, Rpl28, Rpl4, Rps10, Rps26, Rps29, Rps5, S100a11, S100a4, S100a6, Saa3, Samhd1, Sar1a, Sars1, Scd1, Sec11c, Sec61g, Sem1, Septin11, Serinc3, Serp1, Sh3bgrl, Sh3bgrl3,
Slamf7, Slc25a3, Slc25a5, Slpi, Smdt1, Smim7, Snrpd1, Snrpd2, Snrpe, Snx2, Snx5, Sod1, Sp140, Spcs3, Srgn, Srp54a, Ssr4, St6gal1, Stap1, Stk17b, Stk38l, Stmn1, Strbp, Stt3a, Swap70,
Sypl1, Syvn1, Tacc3, Taf10, Tax1bp1, Tcf4, Tcp1, Tec, Tex9, Tlr1, Tmem131, Tmem50a, Tnfaip8, Tnfrsf13c, Top1, Top2a, Trim56, Trmt112, Zbtb8os, Fam98b, Tuba1b, Tuba1c, Tug1, Txn1, Tyrobp,
Ube2j1, Ufsp2, Unc93b1, Uprt, Uvrag, Vbp1, Vdac2, Vdac3, Ybx3, Ywhae, Zcchc9, Zfp318

Down-regulated or lower (213):
Bex3 Nap1l4 Hbb-b1 Nsa2 Lat Gvin4 Pfn1 Snora5c Vasp Thy1 Lasp1 Rs5-8s1 Cd3d Max Rnf114 Msn Fndc9 Scnm1 Mir346 Wbp2nl Selenow Sub1 Trgv6 Mir423 Hapstr1
Grap2 Arhgef1 Xcl1 Nsmce2 Rn18s Rgs10 Ms4a6b Prkacb Fxyd5 Erdr1x Ppp1r12a Fyn Ss18 Slfn1 Rn4.5s Gm15455 Atp6-ps Acadm Nabp1 Cd3e Gm15466 Il6st Acbd3 Cd8b1 Trav12-2
Rplp2 Mir207 Bcl11b Atp1b1 AY036118 Snord82 Rela Rn28s1 Ccr9 Atp6v0c Syf2 Mir703 AB124611 Hbb-bt Psg23 Epsti1 Sumo1 Cotl1 Mir665 Frat2 Sdhaf1 Rbm38 Snord104 Sptbn1 Tecr
Trp53 Anp32a mt-Co2 Gas5 Eeig1 Snrpd3 Lef1 Btg2 Anp32b Tmem223 Trav9d-3 Il4ra Cd3g Rpl29 Jund Dgka Atf7ip Serbp1 Dnajc8 Tuba1a Klf7 Srrm2 Qtrt1 Cd2 Hba-a1
Sdhc Rpl5 Tcf7 Chd2 Arhgap9 Vpreb1a Bod1l Snord3b4 Ccr7 Disp1 Rn7sk Kcnk12 Septin1 Rps6 Shisa5 Creb1 Hspa8 Rpl34 Bnip3l Pdcd4 Scarna17 Ccdc25 Bpgm Fbxl14 Tgtp1
Med11 Cd27 Malat1 Cd8a Snord55 Rps21 5730408K05Rik Vps26b Pdap1 Smurf2 Mir103-2 Bclaf1 Rnf169 Ctsw Chd4 Snapc5 Prkch Tmem230 Leprotl1 Rab8b Arf3 Rsrc2 Fyb1 Chd3 Lck
Lsp1 Spred2 Rbm25 Hmgn1 Snora3 Snrnp70 Golt1b H2-K1 Hsph1 Ywhaz Gm10548 Tesk1 HPVC-PS Ppp1r14b Snord49b Kmt2d Arrb2 Akap8 Jak1 Evl Cdkn1b Cd5 Ptma Ugcg Art2b
Aatf Tnik Chmp2a Kbtbd11 Spop Hsd11b1 Arl1 Cers2 Stoml2 Acin1 Lgals9 Rpl30 G530012D18Rik Itk Mgst2 Hamp2 Gm8580 Mllt3 Klf2 Satb1 Dapl1 Rap1a Rps14 Tnfaip3 H2-Q7
Arhgap45 Tpt1 Lbh Rpl38 Tmem11 Ldb1 Npm1 G930009F23Rik Prkcq Ccnd2 Pfdn2 Themis Arl4c
